Up-regulated Genes In Cerebellum Of Dox Treated FRDAkd Mice At 20 Wk GSE98790
Homo sapiens, Enrichr library HDSigDB Human 2021

Study: GSE98790
Set type: gene signatures collected for Huntington's disease research
Resource: https://www.hdinhd.org/

Genes (16):
ALDH1L1, ATP13A4, CABP2, CASP1, CCL2, CCL8, COL23A1, CYP2D6, CYP2D7, ETNPPL, IVD, RIDA, SLC1A2, SLC38A5, VCAM1, WNT7B
